# CRCGN010_HEPG2_24H:K06

Organism: Homo sapiens
Source: Harmonizome dataset Carcinogenome Chemical Perturbation Carcinogenicity Signatures
Set type: small molecule perturbation
Association: gene-small molecule perturbation associations by differential expression of gene following small molecule perturbation
Measurement: gene expression by L1000 assay

1,2-dichlorobenzene 1.26 um perturbation at 24 h in HEPG2 (Carcinogenome)

Increased expression (32):
STIMATE NUDT9 P4HTM AMDHD2 NOTCH1 BZW2 HOXA10 MICALL1 PRR15L NR3C1 GPER1 HLA-DMA UBQLN2 STK10 CDPF1 MLLT11 PLSCR3 ATP11B FZD7 DIPK1A IKBKE TNIP1 EPN2 HERC6 MAP7
AGL GATA2 DYNLT3 TCFL5 PIH1D1 FCHO1 MTMR6

Decreased expression (20):
GNAS NGRN ADI1 PCNA THAP11 PCCB DNM1L YTHDF1 TRIB3 LDHD DNAJB6 RGS2 TLR4 PRPF4 NRIP1 CRELD2 COG7 FIS1 CHIC2 PLEKHJ1
